# ZNF280B

Organism: Homo sapiens
Source: CM4AI KOLF21J CRISPRi Gene Perturbation Atlas, Harmonizome

Up-regulated genes (228):
DLX3, SCG2, DPYSL2, B3GNT6, TMC2, VTN, DNAH12, CD226, KISS1, NTRK1, SCNN1B, XKR3, KDM2A, TAS2R3, PLIN1, DPRX, DLL4, ATP8A2, SGCG, HTR6, SORBS2, ST6GALNAC2, GCH1, KCNC1, RPL3L,
ISLR2, H2BK1, BCAS1, SOX18, JAK1, KCNC2, COX4I2, HPX, ACKR5, OR2AT4, RNF113B, AGXT2, CYP7A1, ZNF592, C10orf67, MBOAT7, WNT9B, SKI, TMEM255A, DSPP, XIRP2, MISP, CLDN5, KLF5, H3-7,
IDI2, S100A7, TEKTL1, HTR3B, PAX3, PCDHA4, TUBB8, WT1, GPC1, TEX38, OR4M2, NUTM2A, INSRR, TBXA2R, REV3L, WFDC11, HOMER3, CD3E, SPAG1, PLAAT2, SSX7, GNG13, MBD3L3, PASK, OR14A16,
CDC14A, TTLL2, SHC4, ALB, AKR1C2, ASPDH, KLRF2, PPARD, CLEC5A, SLC12A3, NLRC3, MINDY4B, RABEP2, LY86, KIAA1755, C5orf46, OR52P1, OR2A42, CLPP, PLEKHG7, OTOS, GNAL, MNX1, CITED1, ADAM7,
SCN3A, TMPPE, BTLA, NIPAL4, MEFV, ANKRD53, EFCAB3, TOR1AIP2, PTGER2, PLEK2, OXER1, EEPD1, ST6GALNAC1, FAM240C, GDF9, SLC7A6, C1QTNF9, ECPAS, ACSM4, ZAP70, MPPED1, FAM86B1, SEC11A, USH1G, CTNNA1,
CHTF18, TRIM24, LEP, HBA2, RAMACL, RPGRIP1L, STMN4, CALML6, SPINK9, MYH15, MINDY1, ATP6V0D2, SLC22A14, PSKH2, KHDC3L, SLC18A1, PTGS1, TARM1, SCGN, PRND, DVL2, PPP2R2A, ZNF610, NFILZ, EDN2,
MGAT4D, SLC22A11, C1orf232, ALPG, MOS, SLC25A36, FETUB, C4orf17, LTA, SPDYE2B, SSTR3, CYP27B1, GLIPR1L2, CFAP276, TDRP, CALHM3, OR10H1, TSKS, PCDHB6, TRPV5, OLIG2, TMPRSS6, GBX2, GHSR, CIT,
INTS9, DUSP10, STX11, SCAMP1, SPMAP2, DCXR, GABRA6, ZNF527, SPHKAP, MFSD8, ZAR1, OR3A1, SERPIND1, TMEM132D, IFNL4, FGF7, H2BW1, MAP3K9, C4B, ITIH2, HERC2, ARIH1, ART1, REN, HARS1,
MIDEAS, CDC37L1, PRSS37, IL12B, GDF6, PEAR1, P2RY6, SLC17A3, HTR7, CYP3A43, ADGRG3, KRT80, HSPB9, C1QTNF7, ANKRD63, RIMBP2, SLC39A12, SYNE3, C1orf105, TMPRSS12, TRIM15, SASH3, MUC5B, GAD2, GPR35,
CAMK2A, FAM246C, DHRS12
